# CPC014 A375 6H-e3380-10.0

Organism: Homo sapiens
Source: Enrichr library LINCS L1000 Chem Pert
Set type: genes differentially expressed after treatment with a drug or compound
Resource: https://clue.io/

Up-regulated or higher (98):
C1orf35 HLA-DRA ATP6V1F C6orf62 NEDD4L NR4A3 ITGB3 CDC14B KRT31 RIPOR1 C2CD2L PGGT1B TCTN3 INPP5D ATP7A IL16 COPS8 DCAF11 IDH3A C11orf71 XIST ITPR1 NR1H2 NR2F6 FAM193B
ASGR1 RNF34 AURKA ST3GAL6 RBFOX1 PRPF18 NPAS1 NRXN2 EPS15 NPBWR2 BUB1 ATOSB NPAS2 KCND3 NPM3 INVS P2RY2 PRCP RBCK1 KLHL26 MRPL24 KLK13 AMPD1 TUBB6 CYP51A1
EPS8 HTR3A TAFAZZIN CCDC59 ADRA1A ARL4A HSPG2 APMAP RETSAT ALDH7A1 HUS1 PMPCA HHLA1 LAP3 NPM1 ITGA10 IGSF3 KCNH4 RASGRF1 IL12A HUNK ABCA5 CCDC81 RAB3GAP2 SPICE1
STXBP1 SYTL2 GNG5 PNLIPRP2 AMPD2 ARHGEF17 BHLHE40 ATXN10 TAF6 IFT122 ENC1 DSG2 KIR3DL1 PMP22 ELAVL2 CD8B P2RY14 ALDH18A1 KIF5C ACD FUBP1 APOE FAM234B

Down-regulated or lower (54):
CNTN1, ARID1A, GDI2, ADCY2, ATXN7L1, RFC2, L1CAM, NOP16, FRS3, DAXX, JUN, BSPRY, C2, DEPDC1, IGHM, SH3BP5, COL11A2, DICER1, MELK, CLDN7, ARPP19, HSPH1, EML3, CACNA1A, EPOR,
PPP1R14B, AGBL5, GPC1, CENPC, EGFL6, ANGPT2, CD164, FAM149B1, GRM8, CORO1A, HFE, DTL, PTPN1, L1TD1, HINT1, ZNF586, HOXA10, CEACAM5, CRY2, ACSBG1, CAMK2B, EBP, BEX4, CREBBP, CXCR4,
KIAA0753, NREP, CDC42SE1, GPATCH8
